# CPC006 MCF7 6H-BRD-A13195221-10.0

Organism: Homo sapiens
Source: Enrichr library LINCS L1000 Chem Pert
Set type: genes differentially expressed after treatment with a drug or compound
Resource: https://clue.io/

Up-regulated or higher (25):
ADH5, AKAP13, BAZ2A, CAV1, CENPN, CEP76, CPD, CSTF2T, DBP, ELP4, FAM234B, FRS2, GABRR2, HDGFL3, HYAL4, KLC2, MPP3, MYCBP, NRF1, PLCE1, RETREG2, RPL31, RRP1B, WASHC3, ZXDB

Down-regulated or lower (25):
- ACRV1 (acrosomal vesicle protein 1)
- AKTIP (AKT interacting protein)
- AP1M2 (adaptor related protein complex 1 subunit mu 2)
- ARHGAP25 (Rho GTPase activating protein 25)
- ASGR2 (asialoglycoprotein receptor 2)
- BBX (BBX high mobility group box domain containing)
- BMAL1 (basic helix-loop-helix ARNT like 1)
- CACNA1I (calcium voltage-gated channel subunit alpha1 I)
- CGREF1 (cell growth regulator with EF-hand domain 1)
- CMAS (cytidine monophosphate N-acetylneuraminic acid synthetase)
- CNOT8 (CCR4-NOT transcription complex subunit 8)
- CNTNAP1 (contactin associated protein 1)
- DHRS2 (dehydrogenase/reductase 2)
- DNAL4 (dynein axonemal light chain 4)
- EPB41L1 (erythrocyte membrane protein band 4.1 like 1)
- FAM163A (family with sequence similarity 163 member A)
- GFAP (glial fibrillary acidic protein)
- HHEX (hematopoietically expressed homeobox)
- HLF (HLF transcription factor, PAR bZIP family member)
- IGFBP2 (insulin like growth factor binding protein 2)
- NALF2 (NALCN channel auxiliary factor 2)
- PDIA6 (protein disulfide isomerase family A member 6)
- PPP2R5A (protein phosphatase 2 regulatory subunit B'alpha)
- RAD9A (RAD9 checkpoint clamp component A)
- UBE2J1 (ubiquitin conjugating enzyme E2 J1)
